Organism: Rattus norvegicus
Source: Enrichr library DrugMatrix
Set type: genes differentially expressed in rat or human cells and tissues after a compound
Resource: https://ntp.niehs.nih.gov/drugmatrix/

Up-regulated or higher (268):
Abcb11, Acadl, Acads, Acly, Acss2, Adh1c, Afp, Auh, Akap4, Alad, Alb, Anapc5, Ankrd13c, Apcs, Apoa2, Apoa5, Apoc1, Arhgef19, Asgr1, Avpr1a, Bcap31, Bmp1, Bri3, C13h1orf115, C17h6orf62-ps1,
C1qc, C1s, C2, C3, C5h1orf210, Carhsp1, Ccdc28a, Ccl22, Cd74, Cdc42, Cdh1, Cdipt, Cdv3l1, Cfl1, Cideb, Clp1, Clpx, Clu, Clybl, Comt, Cops9, Copz1, Cox19, Creld2, Csrp1,
Ctdsp1, Ctsh, Cuta, Cxcl12, Cyp2a2, Cyp2c22, Cyp2c6, Cyp51, Cyp7a1, Dcxr, Ddx6, Decr1, Depp1, Diaph1, Dlc1, Dmgdh, Dpys, Dynll1, Ebp, Eci3, Eef2, Egfr, Egln1, Ei24, Esd,
Etfb, F10, Fabp1, Fads1, Fads2, Fasn, Fcgrt, Fdft1, Fetub, Ftcd, Fth1, G6pc1, Gabarap, Gadd45gip1, Gamt, Gbe1, Gc, Gchfr, Gck, Gjb1, Glod5, Golga7, Grhpr, Gsap, Gsta3,
Guk1, Hadh, Hand1, Havcr1, Hmgcs1, Hmgn1, Hrg, HSD3B, Hspa5, Hspa8, Hspb8, Icam1, Idi1, Immt, Inmt, Inpp5b, Ip6k1, Isca2, Isyna1, Itih3, Itih4, Kank1, Kctd6, Kdelr1, Pnp,
Kynu, Larp4b, LOC120101643, LOC120102456, Lrpprc, Lss, Ltbp4, Ltn1, Lypla2, Macrod1, Manf, Map2k5, Masp2, Mbd3, Mbl1, Med1, Mmp2, Mpnd, Mpst, Mrps12, Msmo1, Mst1, Mtmr4, Mvd, Mvk,
Mxd4, Myh9, Napa, Ncln, Ndufa3, Ndufb10, Ndufb11, Ndufs7, Ninj1, Nme2, Nme3, Nptxr, Nr0b2, Nsdhl, Olig1, Orai1, Pck1, Pdia3, Pecr, Pemt, Pgam1, Pgrmc2, Phlda3, Pigr, Plbd2,
Pmpca, Pmvk, Pnrc1, Pon1, Pon2, Popdc2, Ppdpf, Ppp1r3c, Ppp2cb, Proc, Psmb7, Psmd2, Psmd3, Psmd4, Ptpa, Ptpn11, Pttg1ip, Rab5if, Rarres2, Rcbtb2, Retsat, Rex1bd, Rfc1, RGD1309362, RGD1564906,
RGD1565157, Rhog, Rnase4, Rnasek, Rnd2, Rnf114, Rnf19a, Rpl29, Rtl8a, Sc5d, Sdf2l1, Sdf4, Secisbp2l, Selenbp1, Sephs2, Serf2, Shfl, Sigmar1, Slc22a18, Slc6a13, Smpd1, Snw1, Snx3, Sod1, Spcs3,
Spp2, Sqor, Stac3, Stap2, Stard10, Stat2, Stbd1, Stk38, Stmp1, Sts, Stt3b, Sub1, Sult1a1, SULT1C1, Sult1e1, Sult2a1, Tacr1, Tarbp2, Tcea3, Tln1, Tmbim6, Tmed9, Tmem134, Tmem176a, Tmem205,
Tmem254, Tmem97, Tob2, Tprg1l, Tpt1, Trim28, Tsku, Tubb4b, Txn1, Ubl3, Upb1, Usp5, Vegfa, Vtn, Wbp2, Wfdc2, Xylb, Znrf1

Down-regulated or lower (332):
Myo1b, Eif2s1, Ghdc, C4bpb, Chmp5, Fmc1, Creg1, H1f0, Id3, Zfp638, Orm1, Fbxo9, Tnfrsf1a, Alas2, Abcc6, Cmpk1, Prodh2, Fbp1, Tmem14c, Ethe1, Gnpnat1, Vmp1, Zfp277, Marchf6, Acsl1,
Cdo1, Acadvl, Psma2, Rack1, Tln2, Asic3, Agxt2, Btf3, Copa, Hbp1, Nedd4, Slc27a2, Ccdc47, Ccl6, Baat, Prdx2, Psme1, Ibsp, Cd36, Uqcrh, Srrm2, Mtarc2, Acox1, Ugdh, Npm1,
Cavin3, Rnf139, Sdhb, Rpsa, Nfe2l2, Ldhal1, Selenof, Rrp7a, C4bpa, Cul3, Acaa1b, Nit2, Rab11a, Prph, Selenop, Hibadh, Uso1, Tfrc, Dhrs1, Faap24, Cd8b, Dnajc3, Rab29, Tsc22d1, Rraga,
Ndufa10l1, Emc3, Pgk1, Fabp7, Dusp2, Rpl32, Septin2, Tgoln2, Fam120a, Lrp1, Mtch2, Crot, Dnaja2, Canx, Rbp1, Rps15, Rpl10a, Spon2, Nsun2, Sar1b, Katnbl1, Insig2, Psmd13, Ephx2, Mrps23,
Cyp2e1, Sumo3, Rps3a, Chst10, Cr1l, Dhtkd1, UGT1A6, Cyp17a1, Srd5a1, Rps6, Cyp1a2, Vps29, Gclm, Akr7a3, Serp1, Echdc2, Kansl1l, Bkgd, Cmc1, Shmt2, Mgmt, Cisd1, Tmed2, St3gal6, Ugp2,
C18h18orf32, Rbbp7, Dstn, C1qbp, Tmem135, Hprt1, Srsf5, Cd63, Dpyd, Hnrnpk, Apoe, Acy1, Adipor2, A2m, RT1-Da, Snx5, Eif4a1, Slc10a1, Mgat3, Cth, Clcn1, Cstb, Rps20, Pah, Slc38a2,
Hspe1, Pabir1, Minpp1, Psmb4, Reep6, Gadd45a, Itpa, Kmt2b, Cfi, Otc, Kcna2, Hsd17b6, Adtrp, Rpl23, LOC498277, Cmbl, Ube2b, Mrps5, Slc2a2, Hao2, Msrb1, Uox, Sypl1, Tnfrsf9, Slc25a30,
Sec22b, Sec23b, Rdh7, G3bp2, Swi5, Ndufb8, Cox7b, Ahcy, Eef1b2, Dgat2, Atp5mc1, RGD1561181, Phb2, Rps17, Rpl12, Plg, P4hb, Osgin1, Serpina3n, Dnase1l3, Nupr1, Pgrmc1, Slc16a1, Slc37a4, Tst,
Fgb, Lamp2, Cyb5a, Aldh6a1, Puf60, Gldc, Ugt2b15, Pld2, Azgp1, Cp, Tm9sf2, Slco1a1, Babam2, Pts, Srsf11, Ehhadh, Slc3a2, Acsl4, Apoa1, Abcc2, Smad5, Calm2, Rpl10, Bckdhb, Nudt7,
Rpl39, Eif5, Sds, Atp1b1, Zfand6, Serpina3m, Cyp3a18, Abi1, Ddc, Dio1, Ran, Aadac, Sert1, Adhfe1, Yipf1, Hadhb, Sdcbp, Rida, Akr1c14, Gdi2, Asgr2, Tspan12, Iah1, Atp5pb, Atp6v1a,
CES5, Rpl6, Prps1, Hacl1, Mcee, Gclc, Bet1, Dapk1, Mrfap1, Sparc, Gk, Tpsb2, Eif2s2, Nt5e, Suclg1, Rps11, Khk, Ppif, Serpina3c, Timm10, Mat2b, Pklr, Hsd17b2, Prkd3, Emc2,
Psmb3, Mpc1, Pcsk7, Gstt3, Cpeb4, Naxd, Atp5f1c, Atp5mc2, Nrep, Copb2, Mdh2, RGD1565889, Mrpl32, Stau1, Aldh3a2, Ifit2, Bzw1, Nrbp2, Insyn1, Cyp2c11, Serpina10, Mgat4b, Nit1, Capn15, Tmem150a,
Tbca, Ptprj, Acadm, Pcmtd2, Hp, Cycs, Tmem126a, Prdx1, Fmo3, Mgst1, Slc38a3, Rps8, Tmem256, Fahd2a, Vps51, Ctsc, Nipsnap1, Tmem222, Pgap6, Fyttd1, Churc1, Acaa2, Sars1, Enpp2, Ltap1,
Mif, Ndufa5, Hpn, Acat1, Ndufs2, Mag, Cyp3a23-3a1

Gene set: Troglitazone-100 mg/kg in Corn Oil-Rat-Liver-1d
